LJP009 A375 24H-GDC-0879-10
Homo sapiens, Enrichr library LINCS L1000 Chem Pert

Set type: genes differentially expressed after treatment with a drug or compound
Resource: https://clue.io/

Up-regulated or higher (96):
DDX60, COL15A1, GBP2, NUPR1, LIMCH1, PRAF2, OSR2, SCRG1, PDGFD, EFNA1, MID1, C1R, XIST, MTMR11, PLEKHB1, GSN, SOX9, RHOBTB3, BST2, TNS3, TTC39A, TCTN1, CIRBP, ANXA9, IFIT3,
CLCN3, YPEL5, ITGB2, WDTC1, CLEC2B, IGFBP6, CCNG2, CHI3L1, SELENOP, PBX3, PLA2G2A, ID4, TNC, NEAT1, SHC1, NCK2, AQP1, ABCA1, TPP1, H1-0, IRF9, CFD, GSTA4, MATN2, LIMK2,
OLFM4, MS4A4A, FCGBP, PLPP1, ORAI3, PTPN13, ACKR3, MVP, PDCD4, PLAAT4, WNT5A, ADD3, SERF2, MINDY1, GPX3, REEP1, HBP1, C1RL, VAT1, SULT1A1, CRYAB, TF, ERBB3, ARHGEF3, CPD,
MXI1, MYLK, TSPAN31, FOXO4, KRT23, IFIT1, CES1, MXRA5, BEX4, LTBP3, H2AC6, ATP1B1, TMT1A, PTPRZ1, TBX3, PEG3, LY96, MAP1B, ZCCHC24, AGT, STS

Down-regulated or lower (74):
- AQP3 (aquaporin 3 (Gill blood group))
- HSPH1 (heat shock protein family H (Hsp110) member 1)
- EZH2 (enhancer of zeste 2 polycomb repressive complex 2 subunit)
- GPRC5A (G protein-coupled receptor class C group 5 member A)
- SNRPB (small nuclear ribonucleoprotein polypeptides B and B1)
- BIRC5 (baculoviral IAP repeat containing 5)
- HES1 (hes family bHLH transcription factor 1)
- MRPS2 (mitochondrial ribosomal protein S2)
- MTHFD2 (methylenetetrahydrofolate dehydrogenase (NADP+ dependent) 2, methenyltetrahydrofolate cyclohydrolase)
- NOP56 (NOP56 ribonucleoprotein)
- GLS (glutaminase)
- MICAL2 (microtubule associated monooxygenase, calponin and LIM domain containing 2)
- KPNA2 (karyopherin subunit alpha 2)
- LAPTM4B (lysosomal protein transmembrane 4 beta)
- VIM (vimentin)
- BAZ1A (bromodomain adjacent to zinc finger domain 1A)
- GINS2 (GINS complex subunit 2)
- RAN (RAN, member RAS oncogene family)
- STMN1 (stathmin 1)
- LMNB1 (lamin B1)
- PCNA (proliferating cell nuclear antigen)
- PNP (purine nucleoside phosphorylase)
- EFHD2 (EF-hand domain family member D2)
- PLAUR (plasminogen activator, urokinase receptor)
- HNRNPAB (heterogeneous nuclear ribonucleoprotein A/B)
- EIF1AY (eukaryotic translation initiation factor 1A Y-linked)
- FABP5 (fatty acid binding protein 5)
- FBP1 (fructose-bisphosphatase 1)
- FSCN1 (fascin actin-bundling protein 1)
- PFKP (phosphofructokinase, platelet)
- HSPD1 (heat shock protein family D (Hsp60) member 1)
- ENPP2 (ectonucleotide pyrophosphatase/phosphodiesterase 2)
- HSP90AA1 (heat shock protein 90 alpha family class A member 1)
- LRP8 (LDL receptor related protein 8)
- CDC20 (cell division cycle 20)
- ENO1 (enolase 1)
- TYMS (thymidylate synthetase)
- CSTA (cystatin A)
- TMEM243 (transmembrane protein 243)
- TM4SF1 (transmembrane 4 L six family member 1)
- SLC16A3 (solute carrier family 16 member 3)
- HSPA8 (heat shock protein family A (Hsp70) member 8)
- VDAC1 (voltage dependent anion channel 1)
- CYCS (cytochrome c, somatic)
- SPARC (secreted protein acidic and cysteine rich)
- FKBP11 (FKBP prolyl isomerase 11)
- BASP1 (brain abundant membrane attached signal protein 1)
- UBE2C (ubiquitin conjugating enzyme E2 C)
- PBK (PDZ binding kinase)
- CKS2 (CDC28 protein kinase regulatory subunit 2)
- PHLDA2 (pleckstrin homology like domain family A member 2)
- CACYBP (calcyclin binding protein)
- EBP (EBP cholestenol delta-isomerase)
- H2AZ1 (H2A.Z variant histone 1)
- DUSP6 (dual specificity phosphatase 6)
- RNPS1 (RNA binding protein with serine rich domain 1)
- DDX3Y (DEAD-box helicase 3 Y-linked)
- HMGB2 (high mobility group box 2)
- PDLIM1 (PDZ and LIM domain 1)
- NFIB (nuclear factor I B)
- CD24 (CD24 molecule)
- TOP2A (DNA topoisomerase II alpha)
- GCH1 (GTP cyclohydrolase 1)
- DUSP4 (dual specificity phosphatase 4)
- TMEM97 (transmembrane protein 97)
- S100A2 (S100 calcium binding protein A2)
- SRGN (serglycin)
- FOSL1 (FOS like 1, AP-1 transcription factor subunit)
- POLE2 (DNA polymerase epsilon 2, accessory subunit)
- PSMG1 (proteasome assembly chaperone 1)
- EIF4EBP1 (eukaryotic translation initiation factor 4E binding protein 1)
- MAP2K3 (mitogen-activated protein kinase kinase 3)
- GRWD1 (glutamate rich WD repeat containing 1)
- STK17A (serine/threonine kinase 17a)
